Organism: Homo sapiens
Source: Harmonizome dataset LINCS L1000 CMAP CRISPR Knockout Consensus Signatures
Set type: gene perturbation
Association: gene-gene associations by differential expression of gene A following perturbation of gene B
Measurement: gene expression by L1000 assay

Increased expression (250):
IKZF1 CXCL13 TLCD3A GNAS PCP4 PRUNE2 MLF1 TGFBI XIC RELB CXCL9 TSC22D1 ENO2 RUBCNL CEMIP FYB1 CD27 NVL POU2AF1 ALDH5A1 CHKB SORL1 CD2 MUC5B HSPA1A
TFRC SLC12A2 CCR7 MSLN NFKBIE BBOF1 CHI3L1 CXCL10 PRKCA AMDHD2 CD4 SMC1A TAGLN2 PLCB4 SNHG32 EIF5 HSPH1 FAM13A KCNN2 MATN2 CST1 HIVEP1 NBEA EFHC1 BIK
SFTPA2 LRIG1 PRKCB TACC2 PENK NEBL CNPY3 GEM DAXX COCH SLC38A1 CERS6 CTSB CMAHP TUBA1A TCF7 TOX PRKD1 CCNB1IP1 FRS2 HMGA1 LRP4 MMP12 R3HDM4 TM9SF3
CAMTA1 LTB ATP2B4 TNFAIP3 TESC HACD1 REEP1 TNFAIP8 FCMR TCEAL2 LYPD1 RDH11 NKX3-1 CD99 ALCAM IL2RG ODAM PASK TCL1A PALLD PIK3IP1 RTN1 KLHL24 HSP90B1 SPRED2
SOX11 CHCHD7 SFTPB LBH CD79A RNF130 SPIB CCNB1 IRS2 OFD1 CD3D PITPNC1 IRF8 TNFRSF10B TBC1D15 UBL3 GRB7 SH3TC1 KCNMA1 BANK1 ADAMDEC1 NPY ALDH2 CNIH1 TICAM1
OCRL ECT2 LEF1 ZMYM2 TNFSF4 DEGS1 NUDT11 DDX42 CXADR PPP3CA FUCA1 TRPM4 ATP9A FOXG1 SLC25A6 IL7R FBN2 USP9X GZMK LCK CCNI HAUS4 SCG5 AHNAK2 DPEP3
GMDS ARHGEF6 PAN2 CEACAM5 PLA2G2D SELL SERINC5 NAP1L3 SV2C CAPG FOXA2 TBC1D31 TTC3 RNF43 BMP7 VASH2 LIG1 MSMB RWDD2A PRR7 GATA6 CCL19 ADGRB3 RIMBP2 LAMC2
VEGFA TOX3 FZD3 STX16 CEP68 MICAL2 NHS CDH17 NMT2 ZBTB10 SPOCK1 BBS4 DEK ATOX1 ASPH CETN2 TRAF3 CEP57 CCN6 ASAP2 CYP46A1 SELE DIDO1 BCL3 LILRA4
HSD17B4 PHOX2A PTBP2 BCL11B IL6R SLC25A14 LRRC49 ZNF706 SMYD2 SUSD5 DUSP10 PWP1 MBOAT7 NEDD9 DPYSL2 SIX3 TNFRSF9 NR2C1 ERAP2 SLC7A11 SLC25A3 VPS13B IFT88 COPS8 SFTPC
CHMP4A CLGN CCL21 METTL17 ZRSR2 MYRF TAP1 GSPT2 WASHC3 ODC1 GAP43 SMCO4 ID3 IKBKE CMPK1 SLC5A6 NAA16 SGPL1 SCMH1 SMURF2 PIN1 GARS1 KDM6A BPIFA1 TMEM231

Decreased expression (250):
CXCL14 RB1 S100A9 S100A8 TACSTD2 GATM AKR1C3 IFITM1 RPS4Y1 ANPEP SERPINB2 SCGB1D2 CGA CRABP2 GPX3 VTCN1 TPBG CPB1 FABP4 KRT5 KRT23 AZGP1 S100P SLPI IGF1
STK10 NR2F2 EIF1AY LGALS1 IGFBP5 CEACAM1 PDZK1IP1 TAGLN NFATC3 HBD CX3CR1 CA2 G0S2 NUSAP1 AQP3 FST PI3 IFITM2 IFIT1 LCN2 LTF KRT17 LUM DCN VNN1
EFHD1 S100A7 COL3A1 MGLL DEFB1 CFH C1orf115 PLIN2 RCBTB2 CASP10 SERPINE2 CXCL12 AMOTL2 AKR1B10 CRYAB IFIT3 CLC DUSP5 NID1 TBC1D9 HSD17B2 PCNA PDZK1 SFRP1 ISYNA1
S100A12 RHOBTB3 EPHX1 KRT14 ISG15 RNASE1 SELENOP SCGB2A1 HPGD KRT15 PODXL QPRT RND3 GSTA1 MT1E FRZB CYBA AKR1C1 MS4A4A RTN2 CD74 CASP1 ALDH1A1 IGFBP6 PDGFRA
CAV1 GCLM PDGFD RARRES2 PPL FBLN5 AKR1C2 NHERF1 ADM KAZN ENPEP ALG8 SERPINA3 CFD CPM S100A4 SAMSN1 ARID4A MFAP2 GLDC MPZL2 MGP TSPAN12 TFPI2 SCGB2A2
AGT LMO2 CDKN1C CTSG PRDX2 AQP1 CD93 KYNU KDM5D ARG1 GABRP CLEC3B CPA3 EEF1A2 ABCA8 SLC26A2 MMP7 NRCAM ALB AKAP12 LGALS3 ABHD6 DHRS2 CITED2 RBBP8
HTATIP2 TPD52 CREM ACSL4 MAP7 IFI44 CD36 CLEC2B HOPX IGFBP4 EIF5A SPINK1 ACSL1 PCLAF HLA-DRB1 MGAM S100A2 MAFB CFI SLC25A13 AKR1B1 UGT2B28 CRP ADI1 CES1
PLTP APOBEC3A NDNF NIP7 CCR1 RAB8A COBLL1 HLA-DRA PDGFRB ACSM3 DEFA4 ENG HMGCS2 CCND2 ALDOB SERPINB4 HOXA5 ASPN ARHGDIB SFRP4 IGF1R CAV2 MAL NPY1R SLC2A10
SLC27A2 F13A1 CYTIP SERPINB3 MXRA5 BHMT2 PPIC IFITM3 BLTP2 EZR MAF CCL4 IRAK1 CDA RASIP1 EPB41L3 MFAP5 TXN MALL APOH LYPD3 DSG3 SHMT1 CD59 STX3
MCAM NAMPT SLC37A4 RBM3 HAL F3 GAS1 COLEC11 LYVE1 ETS1 DNASE1L3 MRPS30 B4GALT5 CD248 MOCOS TGFA FBLN1 PSTPIP2 TGFB1 TXNDC9 HERC5 UGT2A3 SASH1 OASL ALDH1A2

Set: ALDH3B2
aldehyde dehydrogenase 3 family, member B2. This gene encodes a member of the aldehyde dehydrogenase family, a group of isozymes that may play a major role in the detoxification of aldehydes generated by alcohol metabolism and lipid peroxidation. The gene of this particular family member is over 10 kb in length. The expression of these transcripts is restricted to the salivary gland among the human tissues examined. Alternate transcriptional splice variants have been characterized. [provided by RefSeq, Jul 2008] (NCBI Entrez Gene Database, 222)
Link: https://ncbi.nlm.nih.gov/gene/222
